# GSE203584 1 V 0 CISPLATIN MOUSE

Organism: Mus musculus
Source: Enrichr library RummaGEO DrugPerturbations 2025
Set type: genes differentially expressed after treatment with a drug or compound
Resource: https://rummageo.com/

Up-regulated or higher (72):
Rictor, Gprc5a, Neurl3, Mboat1, Scn3b, Vim, Dlgap3, Zeb1, Tnfrsf10b, Chn1, Ikbkb, Gpr85, Nmt2, Tmem200a, Myo9b, Son, Chd7, Myd88, Khdc4, Caln1, Efcab11, Npas4, Col17a1, Efna5, Gcfc2,
Cntnap3, Spen, Exoc1, Timp1, Elk3, Sacs, ZNF169, Efcab5, Cntrl, P2rx1, Myc, Zfp608, Fpr1, Ifrd1, Gpr68, Zfp143, Ripor1, Zfp507, Atad2, Nfrkb, Nfya, Lhb, Rxfp4, Lmntd1, Adprhl1,
Mmp21, Axdnd1, Alms1, CNTNAP5, Calhm6, Map7d1, Ythdc1, Dusp5, Chrnb1, Ccp110, Tbpl1, Filip1l, Nptx2, Tet3, Bcorl1, Sde2, Spaca4, Ahnak, Sh2b2, Creb5, Fam131b, Trim8

Down-regulated or lower (226):
Aacs, Aamdc, Abat, Abcb6, Acaa2, Acad8, Acadm, Acads, Acat1, Ace, Aco2, Acox2, Acox3, Acp5, Acsf3, Acy1, Acy3, Ahcy, Aifm1, Aldh1l1, Aldh4a1, Aldh5a1, Aldh7a1, Amacr, Amn,
Amt, Apeh, Apmap, Aqp7, Ascc1, Atp5f1c, Atp6v1d, Bbox1, Bcas3, Bckdha, Bckdk, Bdh2, Bet1, Bhmt2, Blvrb, Bricd5, Bzw2, C1galt1c1, Cbr1, Ccdc91, Cckar, Cd320, Cdhr2, Cep20, Chchd3,
Chpt1, Chst7, Ciao2a, Cluh, Cmbl, Coq8a, Coq9, Crat, Cryl1, Csad, Csrp2, Scp2, Cth, Ctsf, Cyc1, Dipk2b, Ebp, Ech1, Epb41, Erlin1, Faah, Fabp3, Fam3a, Fars2, Fbp1,
Fbxo40, fh, Fn3k, Fuca2, Gabarap, Galk1, Galnt5, Gamt, Gatd3a, Gcdh, Gde1, Gm2a, Gstz1, Gyg1, H1f2, Haao, Hacl1, Hgd, Hibadh, Hibch, Hmbs, Hsd17b10, Idh3b, Ifitm5, Ift122,
Il25, Ing2, Bri3, Kcmf1, Kcnip2, Khk, Klf15, Ldah, Lman2, Lmf1, Lrmda, Lrpap1, Macrod1, Maob, Mccc1, Mccc2, Mcfd2, Mdh1, Med27, Megf10, Mfn1, Mgst3, Mipep, Mlxipl, Mogat1,
Mpst, Mthfd1, Mtx2, Myh7b, Nampt, Ndufa9, Ndufv1, Neurl1a, Nherf1, Nherf4, Nicn1, Nipsnap1, Nnt, Nqo1, Oplah, Or9a2, Ovol1, Oxct1, Pank1, Pck1, Pde6b, Pecr, Pepd, Pex14, Pex5l,
Pim2, Pipox, Ppil6, Ppp1r37, Ppt2, Prkcz, Prodh, Psmg1, Ptcd2, Ptgr1, Pttg1, Pxmp4, Pycr3, Qdpr, Rab3ip, Rbpms2, Rdh16, Rnf181, Rnf7, Rpa1, Rtn4ip1, Sardh, Scfd2, Sdhb, Sdhc,
Serpinf2, Sgk1, Shmt2, Sil1, Sirt3, Slc12a9, Slc1a1, Slc22a7, Slc23a2, Slc25a34, Slc25a39, Slc25a5, Slc27a1, Slc27a2, Slc37a4, Slc38a3, Slc39a5, Slc3a1, Slc5a8, Slc5a9, Smagp, Snx8, Sod3, Sord, Spata6l,
Stradb, Susd3, Sypl2, Tdg, Tfec, Tgfbrap1, Tinag, Tm2d2, Tmed4, Tmem174, Tmem97, Tnfsf8, Tpi1, Tprkb, Trappc9, Tst, Tysnd1, Ugt3a1, Upb1, Uqcc6, Uqcrc1, Uxs1, Vdac1, Xpnpep2, Xylb,
Yipf1

Study: GSE203584
